# 2-PMDQ

Organism: Homo sapiens
Source: Enrichr library LINCS L1000 Chem Pert Consensus Sigs
Set type: genes differentially expressed after treatment with a drug or compound
Resource: https://maayanlab.cloud/sigcom-lincs/#/Download

Up-regulated or higher (244):
RAP1GAP2, IFIT1, DDAH1, WNT5A, DPYD, FGL2, TOX, NDRG4, KAZN, ACKR3, UGT2A3, TNFSF10, S100A7, PEG3, PDGFRA, PPFIBP1, PSD3, EIF4G1, BAALC, PRKCA, HMGB2, LAPTM4A, RBFOX2, SH3BGRL, NUDT15,
MTCL1, EDN1, TSPAN5, RAB11A, NPTX2, SOWAHC, CENPE, KHDRBS3, PLXNB2, KCTD12, ERCC6L, CDC50A, DACT1, GAS6, TAGLN, EPB41L2, F2R, SENP6, S100A8, RPH3A, COL1A2, LCN2, RPIA, AP5M1, KIF20A,
ADM, GLS, ABHD17A, LBH, SHQ1, PRR16, RSRP1, TOP2A, FOXF1, RAP1A, MYBL1, PDLIM3, ASS1, VAMP1, MNDA, DNMT1, GDPD5, DDX47, CDH2, IFITM3, KRT7, S100A9, SGCE, MARCKSL1, PNMA2,
PLK2, KCNK3, EFHD1, VASP, SACS, PPP2R5E, RGS4, TIMP3, ALDH1A3, ACTA2, MEIS1, RHOB, CALD1, MYL9, CNN1, DHRS2, MICAL1, FPGS, MID1, HLF, RTN2, FGFR4, MAGEF1, GBP1, SSBP2,
ACTC1, CHI3L1, CDK6, TPM2, TPM4, EMP2, SPRY2, NES, PGRMC1, TUBA4A, UBQLN2, STUB1, TCF7, SCGB2A2, AFP, HMGCS1, CDR2L, BUB3, KRT20, SLC14A1, THAP12, LYZ, GREM1, VCAM1, RCBTB2,
TRA2B, FSCN1, DIPK1A, SH3YL1, DALRD3, PTCH1, SERPINB2, GATA6, CPNE3, PEG10, PNISR, GPM6A, LIMCH1, ADAM9, GLIPR1, SUN1, ACOX2, BHMT, COL4A1, MELK, CCND1, LOXL2, TPM1, CENPF, ARHGAP29,
FST, MAB21L1, XAF1, PSRC1, PLAAT3, SKP2, UBR7, RB1, RBP1, VCL, BBX, ZEB1, G0S2, LHPP, DEFA4, CCL20, SCGB1D2, LGALS1, LMNB1, ACE2, GADD45A, DUSP6, SCG5, RAB31, SYPL1,
TCF21, TUBB4B, TSPAN12, BAZ1A, HBB, SRGN, PVALB, TBC1D9, C2CD5, IGF2BP2, FADD, EXT1, PCNA, MARCKS, TBX3, PXDN, PTX3, OLFM4, STMN2, FANCL, ZNF91, GJA1, APOA2, KRT19, GNA11,
ARMCX2, CXCL8, DPYSL2, MCAM, RAD21, NAA15, TMOD1, EFHD2, COL7A1, TFRC, CDH11, ITGA8, ALCAM, INA, OLFML2A, G3BP2, RAPGEF5, SAMD4A, SORL1, ZMIZ1, KRT23, PIP, MYLK, SLC25A13, FABP7,
RBPMS, ISG15, FABP1, HSD17B6, WSB1, RND3, LUC7L3, COX7A1, MTRR, MAP1B, PPP4R1, ACTG2, TSPAN7, ADGRL2, FERMT2, AHR, PTP4A2, SS18L1, RRM2

Down-regulated or lower (244):
EPCAM, NOTCH2, PRAME, ADAM28, FKBP10, GFPT1, CFH, XPO7, MSX1, SCRN1, PRSS23, HDDC2, NPY1R, AHNAK2, MSMB, CASC3, AQP1, CIDEC, PSMC3, WFDC2, CD2, ZNF586, TRAPPC2L, HTATIP2, EML3,
PLIN1, TSPAN1, PSAT1, HSPA6, TPSAB1, LAPTM4B, XBP1, RIT1, CST3, ATP6V1F, OLFML2B, BPIFA1, GDE1, LPL, CLDN10, THBS4, PNP, TFF3, BEX3, NELL2, AKR1C1, ISG20, MANF, PFKFB3, IGF1,
AKR1C2, ARHGEF2, PIAS3, CS, CERS2, HLA-B, FKBP4, LEF1, SLC7A1, TSPAN31, BAG3, SSR4, CACYBP, BECN1, ECPAS, SERF2, SHMT2, PLTP, CYBA, ORC1, WIPI1, ACKR1, STK24, FRZB, PLPP1,
LSM2, UCHL1, SIGMAR1, PRNP, FMOD, NMB, IGFBP2, ZNF629, ID1, AEBP1, ALDH18A1, CYB5R1, ASNS, ABCC4, ATP5MC2, S100A4, PDZK1, COCH, HSPB8, SYT1, DECR1, DNAJB1, SFRP4, OS9, ZC3HAV1,
ADIPOQ, DUSP14, TJP1, RELB, ATF4, GREB1, MFNG, XPOT, PELI1, GEM, HADH, HAL, SLC19A2, TCN1, SORD, HSPA4, FABP4, EIF5, TRAF3, CDK4, HSPH1, ACP2, CYTL1, AGR2, GPR171,
HTR2B, VWF, GPX3, CTSK, FMO2, PGR, ACOT13, SNX11, RBM23, SAT1, HSPB1, GSTO1, AKR1C3, NPM3, SCUBE2, TESC, DDIT4, LXN, NDUFA3, DHRS9, GYG2, DNAJB12, PPP1R1A, PRDX6, HERPUD1,
CYTIP, HSPA1A, PGD, CD36, HPSE, ALDH1A1, DUSP4, ARL4A, SOD1, NIPSNAP1, POLD4, TSC22D3, ZBTB5, ASPN, ABCF2, PSMD11, TMEM258, PGM1, SLC7A11, PCBD1, DNPH1, SIDT2, SETDB1, LAGE3, IQGAP1,
ADGRG2, SLC35B1, MALL, PKP1, ST7, SERPINA3, PPM1H, DAZAP2, MTCH2, APOD, RGCC, PPIE, MYC, ATF3, BAG2, NRBF2, CLEC2B, SERPINA1, EMP1, GCNT3, MUC5AC, SEL1L3, FUCA1, CES1, POMZP3,
STT3A, RGS2, FKBP11, TOMM22, PDE4D, FHL2, SLPI, SPINK5, CNPY2, HEY1, EGFL6, HLA-DRB1, E2F5, DDIT3, ALX1, ARFGAP2, RDX, ITM2A, AACS, WIF1, RETREG1, RXYLT1, TIMELESS, TSPAN13, MLPH,
SELP, ASCC1, CHRDL1, CPA3, TATDN2, PRELP, ASXL2, STC1, SLC24A3, COL14A1, SPR, STK26, PTGS2, ARG2, ZNF165, HLA-DMA, NIT2, EGR3, PRCP
